Brucella abortus_mouse_splenocytes_GDS2859_microbe:217
Mus musculus, Enrichr library Microbe Perturbations from GEO

Study: GDS2859
Set type: genes differentially expressed after infection
Resource: http://www.ncbi.nlm.nih.gov/geo/

Up-regulated or higher (313):
Tgtp1, Rsad2, Cxcl13, Med18, Tsc22d3, Ctse, Ms4a1, Clca1, Ccl21a, Gbp7, Cpne3, Macroh2a1, Lat, Birc2, Atp1b3, Ccnl1, Gm8203, Cela1, Slc25a37, Ndufa2, Ifit1, Snx17, Cdca7l, AI504432, Nop10,
Birc5, Nod1, Gm13430, Gm16409, Hspa5, LOC100505062, Rnase1, Cdkn2d, AI467606, Adcy7, H2-T23, Helz2, Mki67, Srsf6, Pom121, 5830436I19RIK, Ms4a6b, Elovl5, Lrrc58, Gnai2, Rps15a, Ccn2, Eef1b2, Kpna2, Gimap4,
Clps, Gvin1, Ifitm3, Alyref, GM20253, Dmxl1, Cel, Tra2a, Btla, Rpl27a, Uqcrb, 2810043O03Rik, Rpl10, Try5, Cpa1, Rps6-ps4, Clk1, Hsp90b1, Samd9l, Snrpe, Eif5a, Gm5526, Hnrnph2, Ifi27l2a, Kdr,
GM19420, Senp3, Ctss, Cse1l, Rpl35a, Chordc1, Ctrl, Hemgn, Tmem123, Pnliprp1, Wbp2, Hbb-b2, Ccna2, Ywhab, Tuba1b, Gt(ROSA)26Sor, Gbp2, Tpt1, Pnp, Hspa8, Calm1, Hnrnpm, Tmed2, Itgb7, Chchd1,
Tuba1a, Pou2af1, Plcxd2, Lrrc8c, Rpn1, Dazap1, Ifi211, Ywhaz, Ctrb1, Pdpk1, Stip1, Ythdc1, Srp14, Ivns1abp, Hmgn2-ps1, Hnrnpk, Cacybp, Rpl39, Btg1, Plac8, Eif4g2, GM6453, Stk17b, Hsph1, Hnrnph3,
Nlrc5, Tceal9, Rpl13a, Igh-VJ558, Gbp10, Prss3b, Serinc3, Polr2k, Cetn3, Man2a1, Gm5805, Irgm2, Rps24, Ubac1, Tmsb4x, Cct6a, Ero1a, Slfnlnc, Gramd1a, Luc7l3, Stat1, Rnf213, Jchain, Rps27rt, Igtp,
Irf7, Sycn, Glrx5, Cela2a, Srsf7, Mbd6, Mrpl40, Prss2, Gm10268, Xist, Tmcc2, Rc3h1, Ahsa2, Tnfrsf13c, Pomp, Snhg8, Ets1, Slbp, Tuba4a, H2-Q7, 1200015M12Rik, Rbm7, Chd3, Gm3150, Cpb1,
Rap1a, Isg15, Dnajc7, Gbp8, Tmx1, Rps20, Rpl17-ps9, Depp1, Cox14, Hnrnph1, Rab5c, Gm12191, Irf1, AW112010, Srp72, Dck, Pdcd4, Tcp1, Odc1, Sec11c, AY036118, 2610202C22Rik, LOC100503721, Tspan33, Morf4l2,
Dnajb1, Fam117a, Lamp1, Gpx1, Cdkn1b, Cela3b, Cpa2, 3830612M24, Gimap8, Rpl10a, Eif1, Tvp23b, Hnrnpa2b1, A130040M12Rik, Ifi204, Rps29, Ca2, Acap1, Mrpl20, Ermap, Cd3d, Ifi203, Mndal, Ddit4, Dnajb11,
Ahsp, Rps21, Ifi47, Dhx15, Actr2, Selenop, Gm6788, Rps28, Shisa5, Cxcr4, Dynll1, GM19558, Cept1, Atp5mc3, Ppp1cb, Uba52, Wdr82, Tmem50b, Acadsb, Prdx1, Rplp2, H2-Q6, Uspl1, Dmbt1, Slc4a1,
Cd47, A130071D04Rik, Xlr4c, Pnlip, Ly6a, Sesn3, Gm20559, Reg1, Pou2f2, Rps6-ps2, Iglc2, Dnaja1, Hba-a1, Serpina3g, Cmas, C030046G05, Erdr1x, LOC100044627, Hspd1, Gm19579, Nkg7, Drg2, Stk4, Sesn1, Gzma,
Iigp1, Hsp90aa1, Rps4x, Ddx5, Anp32b, Gm10335, Zscan26, Cmtm6, Lbr, Lyz1, Tuba1c, Mat2a, Zg16, Ighg1, Rps16-ps2, Rpl34, Cxcl10, Hbb-b1, Eif4a2, Rps27a, Zbtb18, Rnf145, Calr, Hmbs, P2ry10,
Rpl38, Gm8615, Picalm, Ep300, Cd24a, Serbp1, Tes, Sf1, Rpl22l1, Stx16, Actr3, Fcgr4, Gbp6

Down-regulated or lower (287):
Ddx3x, Cox4i1, Add3, Rpl36al, Ppp1ca, Dazap2, Ubl3, Rchy1, Arpc2, Slpi, Dynlrb1, Ighg, Ppp4c, Arf1, Tmem176b, Prorsd1, Cd52, Cd68, Itgb2, Ca1, Ucp2, Coro1b, Lyz2, Apobec3, Swap70,
Cct2, Cd79b, Fli1, Psmb5, Eif4a1, Igkv6-25, Eif3f, Pold4, Morf4l1, Gm3579, Gpx4, Rftn1, H2-Eb1, Rac1, Ppdpf, LHFP, Laptm4a, Pla2g2d, D19Ertd409e, Actb, Serpinb6b, Tnfrsf13b, Psma7, Ppp2r1a, Serp1,
Pira1, Pdap1, Slc25a5, Cd37, Apoe, Emp3, Pld3, Vdac2, Plbd1, Parp2, Crip1, Rpl11, Cd48, Uqcrh, Ftl1, Rplp1, Eif3d, Hnrnpab, H2-DMb1, Plek, Gdi2, 9530053H05Rik, 2700079J08Rik, Cfd, BC094435,
Bgn, Gm2223, Dars1, Marco, Nop53, Col3a1, 1200016E24RIK, Calm2, S100a8, Rps15, Psap, Cd81, Rps5, Pabpc1, Rpl8, H2-DMb2, Adipoq, Atp5f1e, Idh3g, Oaz1-ps, Clu, B2m, Pkm, Hnrnpd, H2-Ab1,
Tmsb10, Taldo1, Rpl28, Gpi1, Dynlt1a, Selenow, Cirbp, Rpl18a, Exosc5, C1qb, Rpl27, M6pr, Cfl1, Niban3, S100a6, Fcmr, E030016H06Rik, Coch, Nfkb1, Impdh2, Zbtb22, S100a11, Ly6d, Hmox1, Serpinb6a,
Ran, Blk, Csnk2b, Txnip, Sec61g, Capzb, Gm11847, Fabp4, Clic4, Igfbp7, D130062J21Rik, Colgalt1, H3f3a, Gm8225, Igkv8-30, Rnh1, S100a9, Etfb, Ndufb4c, Pf4, Trf, Sh3bgrl3, Slc40a1, H2-DMa, Uqcrc2,
Ly6e, Lgals3, E430024C06RIK, Ech1, Tyrobp, Plvap, C1qbp, Fcer2a, Rabac1, Cyba, Fau, Cd9, Ndufs5, Lgals9, Tma7, Akr1a1, Iglv1, Stap1, Cox5b, Psmd8, Bach2, Slc29a1, Rps2, Prpf8, H3c2,
Cst3, Rpl26, Gm4076, Arpc4, Psmd4, Il4i1b, Lcp1, Snx2, Csrp1, Etfa, Timp2, H2-Oa, Fus, Ccr6, ADSS, Ptma, H3f3b, Fcna, Myl9, Myl6, Rps10, Ctsh, Snrpd2, Fth1, Gm10269,
Man1a, H2az1, Sap18b, Stt3b, Ctsb, Lgals1, Rpl7a, Mef2c, Npm1, H2ac18, Igsf6, Igkv12-46, Srsf5, Gapdh, Rnf167, Nedd4, Phpt1, Wasf2, H2bc13, Cd74, Rpl14-ps1, Ifitm2, Ldha, Snx5, Itm2c,
Arhgdib, Itm2b, Sqstm1, Hnrnpf, Jak1, Sparc, LOC100503055, Ly86, Clic1, Naca, Creg1, H4c3, S1pr1, Rps14, Ctsz, Basp1, Kmo, Ndufa3, Scand1, C1qa, Gm16374, Ighg2b, Stk10, H3f5, Eif3k,
Rps7, Erh, Atp5f1b, Cd79a, Col4a1, Cnn2, Grn, Msn, Efhd2, Id3, Rpl32, Cox6b1, Snrpf, Rps19, Rpl36, Ubc, Ncoa4-ps, 1110004F10Rik, Igkv4-55, C3, H2ac23, Lgmn, Iglc3, Capza2, Stab2,
Ca3, Treml4, LOC433053, Gnb2, Gm12508, Arpc3, Gstp1, Fcgr3, Trim30a, Cdc42, Rps8, Tspan13
